# Cell-essential genes in CL-11

Organism: Homo sapiens
Source: BioGRID ORCS
Library: Human CRISPR Library v.1.1 (CRISPRn, knockout, Cas9)
Format: Pool, negative selection
Genes scored: 17995
Analysis: BAGEL
Hit criterion: Score.1 (Bayes Factor) > 0.0
Study: Behan FM (2019), PMID 30971826

Genes with a Scaled Bayesian Factor (BF) greater than 0 were identified as fitness genes (hits) for this cell line in this CRISPR screen. The modified BAGEL analysis computed gene-level BFs by the sgRNAs by averaging them instead of summing them. A 5% FDR threshold was used.

Hits (1395):
RPL13, NSF, RBMX, PSMD11, WDR33, SKP1, SF3B3, SF3B5, RPS8, WEE1, VPS25, UBL5, UBE2I, THOC2, SRSF3, SRP54, SNRPG, SNRPE, SNRPD3, SF3B6, RSL24D1, RRM1, RPS28, RPL6, RPL34,
RPL32, RPL18A, RPL12, RPA3, RAN, PRPF19, POLR2K, POLR2F, PHF5A, PCNA, NPIPA5, SNU13, NCBP1, MAD2L1, KIF23, KIF11, ISCU, H2BC9, GINS1, ERH, CTDP1, CDC27, BCL2L2-PABPN1, AURKB, ARIH1,
ABCE1, PSMB1, DHDDS, RPS3, PSMA2, UBA52, DONSON, BANF1, PSMA6, POLR2B, RPS4X, RPS14, CDK1, POLR3B, POLD1, PRPF38A, CHMP2A, TICRR, HSPA9, PRPF31, PSMA3, ORC6, RGPD6, YRDC, GSPT1,
XAB2, SRSF2, GINS2, RPS15, POLR2C, HNRNPK, LSM3, PAFAH1B1, RPL15, SKAP2, H2BC7, NCBP2, RPS19, RPA1, CPSF2, EEF2, PRELID3B, TOP2A, SMC4, CFAP298, PFDN2, SPC24, RBM14, SEC61A1, SPC25,
LSM5, RPS21, PHB1, PRPF8, RACGAP1, RPL7, RPL24, RPL31, ATP6V0C, RPL37A, DTL, PSMD2, RPL5, SF3B4, RPSA, CCNK, RPS23, UFD1, CENPM, USP17L5, MED11, COPB2, PSMB4, SARS1, RPL3,
RPL23, NOP58, DENR, CDC23, SACM1L, RPL11, UXT, SS18L2, CLP1, RBX1, PKMYT1, EIF2B3, SUPT16H, LSM2, EIF4A3, CCT3, EIF3F, PSMA7, PLK1, DYNC1I2, GTF2B, IARS1, SNRPF, ECD, RPS11,
POLR2A, TCP1, TSG101, RACK1, FAM86B1, SEM1, PRPF4, ATP6V1B2, CDC16, CRNKL1, AARS1, RPS7, BIRC5, HINFP, PSMB6, TRAPPC3, MFAP1, YBX1, SAP30BP, NUTF2, POLR3A, SNRPA1, VPS28, SNRPB2, PPIL2,
ANAPC1, CSE1L, SART3, SNRNP25, COPB1, LUC7L3, SF3B2, VARS1, POLR2G, RAD51, WDHD1, IPO13, MCM7, UBTF, MED20, SMU1, RPS12, PUF60, LSM7, SNRPD1, EIF3D, RPS20, RPL8, CFL1, CDC45,
DTYMK, ARL2, FBXW11, GTPBP4, DHX9, RANGAP1, CDC20, CPSF3, MAT2A, RUVBL2, RBM39, PDPK1, RPL27A, RPLP1, VCP, GTF2A2, CKAP5, PMF1-BGLAP, CDC5L, IMP3, PSMA5, RPAP1, PABPN1, MED28, EPRS1,
GPN2, KRTAP5-10, THOC5, EIF2S3, PSMC4, CDK9, CHEK1, POLR2H, UPF1, TUBGCP2, PCBP2, COPE, CDC6, NARS1, ATP6V1E1, ANAPC10, NUP155, NIFK, OGT, PGD, PSMB7, NUBP1, ATP6V1A, PPP4C, ZNHIT2,
TUBGCP4, SF3A3, PCID2, BCAS2, RPL36, H2BC3, MCM2, CCT6A, POLR2D, RPS16, RPL10A, TSR2, SNRNP200, LSM4, POLR2L, CDC37, COPS2, CNOT3, EIF1AX, MED31, PHAX, SNW1, ZWINT, KAT8, TTC27,
XPO1, PSMB5, DHX15, DUT, CCT8, NAA38, SUPT6H, DHX16, PSMB2, RPS24, COPA, SNAPC1, SNRPD2, CARS1, PHB2, POLR2E, HMGCS1, SSU72, NUP160, NUP88, RPS15A, CDT1, RTF2, UPF2, PSMC6,
XRCC6, DDX56, EXOSC2, MYC, PREB, RPL17, SUPT5H, CIAO3, ESPL1, RINT1, PMF1, PAK1IP1, RPL18, SRP19, RSL1D1, RBBP4, NUDT21, KCMF1, MNAT1, GPN1, SF1, COPS6, SLC4A7, KARS1, RPL19,
ALYREF, DHX37, HNRNPL, RPL30, U2AF2, ERCC3, RHEB, TAF1, CENPW, U2AF1, DBR1, RFC5, TONSL, NCAPG, FARSB, SRSF1, PSMB3, TANGO6, CLSPN, RPF2, RPS2, INTS11, EIF2B4, TNPO3, WDR77,
ATP6V1H, THOC1, MARS1, TUBG1, EIF3I, POLR1F, PRC1, YJU2, RNF113A, NUS1, EXOSC6, TUBGCP3, NAA50, NAA15, EFTUD2, PSMD6, PDCD7, MED6, UTP20, TRIM49D1, SNRPB, IGBP1, EXOSC4, SNF8, LARS1,
TXNL4A, BUB3, TOMM22, LYRM7, SPCS3, MED30, CAPZB, PLK4, CENPN, PSMG4, TRNT1, LTO1, RPL38, SLU7, RPL35A, PSMA4, ELL, CDC42, H2BC4, RPS9, INTS2, COPS5, MTBP, NSL1, TOPBP1,
GTF2E2, URI1, SEC13, LRRC37A3, ISY1-RAB43, GABPB1, HAUS4, EIF1AD, MAK16, PSMD12, PSMC3, SNAPC4, COX7B, POC1B-GALNT4, NUP85, GINS4, ZMAT5, NSA2, UBE2M, NDUFB3, ATP5PB, ANKLE2, LAS1L, TPR, MCM3AP,
TRAPPC2, RPL22, DHFR, WDR70, RBM25, MED22, PPIL4, DBF4, RPS5, MAGOH, GPS1, TBP, PRIM1, RPS13, NAPA, RBBP8, PNN, FDX2, EIF4G2, RRM2, EIF2B5, COPZ1, SRP68, H2BC15, TSLIG1,
RPS27A, POLD3, PRPF38B, DDB1, METTL16, CDC7, BYSL, PWP2, AFG3L2, TUT1, CIAO2B, BMS1, ECT2, SAE1, NXT1, NAT10, H2AC14, NEDD1, ACTR10, FAU, NKAP, NRBP1, QARS1, TRMT5, GABPA,
FBXO5, NOP16, FNTB, RCL1, RUVBL1, ISY1, CTNNB1, ATR, KPNB1, HCFC1, UTP6, CLNS1A, MCM5, NCAPH2, SPDL1, CCT7, RHOQ, TMEM168, ZCCHC9, EIF3B, SMARCE1, RPS25, POLR3K, DARS1, GCNT3,
SRSF7, NUP133, SNUPN, FAM50A, RPL14, MTREX, METTL14, CTCF, SNRNP27, YARS1, TIMM13, UBE2N, GTF2H2C, MED27, ABCB7, KNL1, MZT1, ARCN1, EIF2S1, INTS9, RTEL1, COPS8, SMG6, GOLGA6A, HDAC3,
GNL3, TFIP11, DDX39B, NPLOC4, RPP14, NUF2, RPL26, AQR, CWC22, HYPK, ACO2, NOP56, NDUFA5, RPLP0, EIF5, CENPI, MMS22L, BRIX1, PGAM4, TGS1, PSMA1, GTF3C1, TARDBP, PSMD3, HNRNPC,
SBDS, CDC123, RFC3, CSTF3, SMC2, CCT2, USP39, SDE2, ATP6V1G1, ACVR2A, PAM16, DDX18, DDX10, EIF3E, ZNF69, BCCIP, CSNK2B, ANKRD36, RNPC3, SMARCA5, RCC1, ATP6V0D1, TP53RK, TXNL4B, GGPS1,
RFC4, PES1, ADSL, CDC73, CYP2C18, POLE, ALG1L1P, STX18, RNF4, PLRG1, AAMP, TIMELESS, MED7, NRDE2, H2BC11, IPO11, CCT4, TUBA1C, NPM1, RPS6, RPL7A, KRR1, RPL21, LCE1E, PRELID1,
MDN1, TOMM20, NDUFS5, POLR3F, SF3A1, TOMM40, BUD31, EIF2S2, PSMG3, TUBGCP5, MCM10, GMPS, SBNO1, AKR1B15, EIF4E, AHCTF1, SRBD1, ETF1, BRF1, ZPR1, UBE2W, ARF4, MED12, RRP9, IMP4,
NPAT, UBR4, SMARCB1, FARSA, SLC7A6OS, UBE2L3, TOP3A, RBM17, FTH1, NVL, WDR75, TAF6, SRRT, DSN1, SF3A2, RTRAF, HBS1L, ARMC7, CINP, PDRG1, POLR1B, DDX54, SMC6, KCTD10, ILF2,
KRTAP5-6, SMG1, DNM1L, XRN2, NCAPH, ATP6V1D, TOP1, NOL7, RABGGTB, MTOR, KIF18A, MAX, INTS4, CNOT7, ANAPC4, CHAF1B, U2SURP, USP36, PCF11, POTEI, AKTIP, MYBBP1A, MCM6, DCTN5, NOL10,
LYRM4, GTF2E1, TARS1, RPL28, ZNF207, LONP1, H3C13, EIF2B2, TBL3, TERF1, H2BC13, CHMP6, PDCD11, DDX59, RRN3, RAE1, ANAPC5, INTS7, DDX47, CDK11A, POLA2, RPL27, CFAP20, ELP3, UBE2D2,
USP5, ERVW-1, CDCA8, KANSL3, SAP18, COPG1, H2BC6, SYMPK, TVP23C-CDRT4, ATP5MG, EIF5A, AURKA, POLR3H, RPL36A, TXN, BUD23, NUP43, ST3GAL6, CENATAC, NIP7, TTC1, PPP1R10, TMSB15A, NCAPG2, GARS1,
SLC1A1, BUB1, POP1, SOD1, ALG11, TAF6L, RBBP6, RPL13A, H2BC21, GRPEL1, RPL35, DNAAF10, ELOB, WARS1, NHP2, CCT5, SNRNP35, SMC5, CTNNBL1, RPS18, TRMT112, GINS3, GTF3C5, POLD2, ABCF1,
THAP5, HMGN5, IDH3A, TBCD, LCE2A, TCERG1, HSPA8, YAE1, ALDOA, IK, USPL1, VPS37A, BRF2, DDX41, MASTL, MIS12, NOPCHAP1, PRP4K, MCM4, MED10, KRTAP5-11, ORC4, LCE1F, GTF3C4, SCFD1,
TPT1, KANSL2, UTP15, NUP214, RIOK2, ATP5F1A, SUPT20H, ARL3, YAP1, ISCA1, LSM11, SDAD1, HNRNPU, HMGCR, DCTN6, POLR1A, RARS2, SCGB1C1, LIMS3, UBA1, DDOST, ATXN10, ETFRF1, MPHOSPH10, SPRTN,
NHLRC2, WDR82, NAA20, UTP11, KRTAP9-4, DEFB128, WDR43, TOE1, EXOSC3, TRAPPC11, TOMM7, POLR2M, PISD, DAD1, PYROXD1, LETM1, GRB2, GTF2A1, FBL, RBMXL1, IFITM3, DDX1, PTPN23, CUL3, CCNA2,
RAC1, ANAPC11, RMP64, KPNA2, BOLA3, ORC1, POM121C, INCENP, TUBA1B, RRP7A, MRTO4, EIF3A, ANAPC2, TAF10, POLR1C, CDK12, SNAPC3, DHFR2, PPIA, RNGTT, SENP6, TSEN34, PCYT1A, DIMT1, DDX5,
MRPS14, SMS, PRAMEF6, PCBP1, GEMIN8, NDUFC2-KCTD14, BOP1, USP37, CCNC, VCX, PLA2G10, HTATSF1, GTF2H2, FCF1, SCD, DHX36, CSNK1A1, EEF1A1, MMS19, CENPL, YKT6, POM121, SRSF6, LTV1, NUP50,
STRAP, CCNF, GEMIN4, TPRKB, DKC1, RAP1B, XRCC5, RRP15, HEATR1, EIF6, RPL29, NAA10, EXOSC9, FSAF1, RASA4, THOC7, ATP5F1D, PLGLB2, SLC25A3, SSRP1, DDX6, MRPL34, AGL, RTCB, SNRNP70,
AKIRIN2, TRRAP, ILF3, SMNDC1, PRMT1, MRPS10, ACIN1, NFS1, REXO5, MCPH1, UBB, NFRKB, SRP72, TAF1A, UQCRFS1, PMPCA, TMEM258, HMHB1, GYPE, THOC3, GUK1, COX17, TRAPPC8, WDR12, MED9,
DAP3, BCLAF1, SRRM1, SOD2, TMEM183A, SRP9, SNAPC2, NSMCE4A, MRPS9, ELOC, UQCRH, TRAPPC1, TMA7, PPIAL4G, MED21, ERCC2, MED17, USP8, PPP1CB, NUP205, EIF3C, MED29, ENY2, KRAS, RPL23A,
POLR2I, RABL2A, TUBGCP6, SPCS2, H2AC17, POTEM, HGS, SLC9B1, BORA, GTF3A, EWSR1, NOL12, PTPN11, CRCP, GEMIN5, TIMM22, HJURP, RNPS1, TBC1D3F, NOL6, GNL3L, ZNF407, IL7, CHMP5, SLC25A38,
TCOF1, MIX23, ANLN, RAD21, UTP4, PPAT, 729574, ZNF335, ISG20L2, SYF2, THG1L, FNTA, HMGN4, SNAP23, H3C14, RARS1, MED4, CFLAR, CSTPP1, DNM2, PRMT5, EIF4A1, POP5, PHF10, SRCAP,
CHI3L2, PSMC1, TAF1C, HSBP1, DDX23, NEDD8, DHX8, TIMM9, GEMIN7, PDCL2, ORC5, MEPCE, NGDN, CENPC, DR1, TRA2B, DCTN3, CENPU, DYNLRB1, ERLN, GEN1, GTF2H1, LSM10, SPRR2G, HSPD1,
F9, GGTLC2, EIF4E2, CTAGE1, AHCY, TEX10, SIN3A, DYNC1H1, RPN1, MRPL11, TOR1AIP2, RBMX2, ZNF813, MAPK1, UTP14A, SAMM50, MCM3, INTS3, FIP1L1, EIF3CL, BRD4, TRPM7, RRP1, PNPT1, WDR3,
KRTAP19-6, DNAJC17, SNRPC, DDX20, RIOK1, ZNF567, MAD2L2, RNMT, SMG5, GBF1, ERLIN1, CAND1, EIF5B, ELAC2, PSMD13, CHAF1A, IFNGR1, PAXBP1, TTK, SUZ12, UTP25, EXOC3, CTR9, TLK2, HAUS1,
ACTR1A, PPIL1, ZNF670, OSGEP, NUP42, RPE, NDC80, TINF2, NUP93, POP4, NDUFAF2, PIH1D1, ASH2L, ACAT1, PSMD14, COPS4, ATP5PO, EXOSC7, DPAGT1, PDSS1, MRPS35, CCNH, DDX49, TAF1B, NUP98,
FNBP4, RMI1, UFSP2, PPP1R11, SFSWAP, SLC25A5, BIRC8, NMD3, TTI1, PIK3CB, RPF1, EIF1, H2BC8, UBAP1, TFDP1, FAM25A, MED19, SLC39A10, SKA3, NFYA, FAM32A, TADA2B, VCX2, PRAMEF5, UBA2,
STN1, HAUS3, KDELR3, TBCB, KRT8, RRP12, MRPL4, TCEAL7, TAF2, HAUS6, ESS2, TIMM10, WDR18, SMG7, OGDH, RPL7L1, KLF5, GLE1, GPKOW, RFC2, BTAF1, GPN3, CUL1, PIK3R4, RBM8A,
POLRMT, IFNE, DEFB123, CHCHD4, BLM, CCND1, TBCC, SETD1A, PRPF6, VIRMA, NUCLEOLIN, ODF1, CLASRP, BPTF, DPH3, DEXI, TRMT11, ABT1, TMEM242, SMAGP, THRAP3, ALG2, NOM1, AMZ2, MED8,
NOL9, KAT7, BRMS1L, AP1S2, YWHAE, DHPS, LCE2D, ZNG1C, DNAAF5, ZC3H13, RRS1, TAF1D, ACSL5, CIT, AMY1B, MYH9, CHMP3, LDHA, GPBP1L1, C6orf62, YY1, MTRF1, PGBD3, SPRR1B, PNISR,
RPAP2, VPS13D, RPP21, TIPIN, H2AZ1, AFG2A, PSMG1, SPDYE1, BMI1, PPIE, NDUFA11, PRB1, LAMTOR3, LSM6, HNRNPM, SRPRA, NSMCE3, SMC3, PCDHA12, TMEM71, ZBTB11, RPA2, WDR24, POLR1E, BNIP1,
ZC3H18, IL18, CACTIN, SON, S100A10, LARP1B, TTF1, MTERF4, ATG4C, LCE1A, ZRSR2, REDIC1, PELP1, DHX38, UBE2Q2, C1D, VTI1B, ZNF30, POLA1, DPPA3, HSP90B1, DGCR8, RPS19BP1, HAUS5, NUP153,
KRTAP12-4, GZMH, UQCRB, ACTR8, WDR5, ATRIP, RPAP3, IDE, IDI1, NUP62, MRPS5, IARS2, TAF13, CENPQ, UBE2V1, ALG10B, SPOUT1, CMTR1, NCAPD2, WAC, ZFP3, TMEM216, FAM204A, ZNF763, ANKRD11,
WDR25, ACTR2, SUGP1, ATP6V0B, ZNF780A, PTMS, TP53BP1, RPL4, URB1, RPP38, INTS1, PUM1, COX4I1, CTU1, KRTAP21-1, HNRNPA1, QRSL1, KDSR, ZNF830, MRPL50, NFYB, XRN1, AZI2, ELOVL4, DEFB103B,
TAF8, FAM91A1, CIAO1, MCRS1, VMA22, GEMIN6, CCDC59, RNASE12, H2AC12, PRPF3, ESF1, BAK1, RNF20, RRAGC, GMNN, DDX51, SPATA4, ERI1, CCNB1, SDHB, TIMM44, RNASEK, CXXC1, CMC1, NUBP2,
NOC2L, INSL5, CCNE2, CSTA, CYP2C8, CIMAP3, DNAJC8, ACAT2, HAUS7, CDH10, CDK7, CBX3, RAD17, POTEJ, MEAF6, PABPC1, LSG1, NUDCD3, DPF2, ATP2A2, FAAP24, AGA, DNAJC11, PWP1, UBA5,
DDA1, ARGLU1, RALBP1, CNOT1, COMMD6, TRIAP1, PDCL3, GNA14, ZNF681, DSG2, RPTOR, CPSF6, ZBTB35, HAUS2, SFTA2, NOC4L, TUFM, HNRNPA2B1, NMT1, ZNF527, TPTE2, SRRD, TDP2, XIAP, SKIC8,
NUP54, ARHGAP11B, GTF3C3, RBM19, POT1, GFER, RBM22, SFPQ, PTTG1, TAS2R50, DLD, CKS2, ACTR3, SUPT4H1, WDR93, PPP6R3, WDR36, KMT5B, CYCS, FGFR1OP2

Cells: CL-11 (Colorectal Cancer Cell Line)
Setup: Timecourse, 14 Days
Phenotype: cell proliferation
